Organism: Homo sapiens
Source: Enrichr library RNAseq Automatic GEO Signatures Human
Set type: genes differentially expressed between conditions of a GEO RNA-seq study

Up-regulated or higher (250):
ABHD12, ABHD14B, ABI3BP, ABLIM2, AC004231.7, AC007325.4, ACSF2, ADA, ADAMTS5, ADRA1B, ADRA2B, ADRA2C, ALS2CL, ANKRD29, AP1S1, APBA2, APLP1, APOD, APOLD1, ARHGAP45, ARHGEF28, ARPC1B, ASPN, ATP5IF1, ATP6V1F,
AZIN2, B4GALNT4, BAIAP2L1, BCL2L1, BHLHE40, BRI3, BSDC1, CALCOCO1, CASTOR1, CCDC85B, CCND1, CCR10, CDA, CDH4, CDH8, CEACAMP10, CHCHD10, CHMP5, CHPF, CKB, CLDN1, CLEC11A, CLTB, COL13A1, COL4A5,
COPZ2, CORO2B, COX7A1, CPA4, CPM, CRIP2, CST1, CST2, CTSC, CYB5R3, CYBA, DDAH2, DMD, DNAJB1, DNAJC6, ECM1, EFHD1, EGFL7, ELAPOR2, ELL2, EPHA2, ERCC6, ETHE1, F10, FAM171A1,
FAM219B, FBXO32, FJX1, FMN2, FZD4, GALNT12, GAMT, GBGT1, GDF6, GFRA1, GLRX, GPC1, GPER1, GPRC5A, GREB1L, GRIN2D, H1-2, H2AC6, H2AJ, H2BC12, H2BC15, H2BC21, H2BC4, H2BC8, H3C10,
H4C8, H4C9, HCCS, HDAC11, HHIPL1, HLX, IFI30, IGFBP3, IGFBP6, ITGBL1, ITPR3, ITPRID2, ITPRIP, IVD, JAM2, KCNJ6, KIF3C, KLF2, KRT19, KRT34, KRT7, LAMC2, LMTK1, LRP3, LRRC17,
LYRM9, MAN2A2, MAP1LC3B, MAP2K2, MAPK13, MBOAT2, MDK, MEAK7, MET, METRN, METRNL, MFGE8, MGARP, MGLL, MISP, MT1L, MXD4, MYO16, MYPN, NALCN, NIPAL3, NMNAT2, NOG, NPR3, NR3C2,
NTN4, OGFRL1, P3H2, PACSIN3, PALM, PAPPA2, PAPSS2, PCDHGB4, PCDHGB5, PCOLCE2, PDCD4, PEAR1, PEBP1, PEG3, PENK, PERP, PIK3IP1, PINK1, PLA2G15, PLAT, PLEKHG5, PLIN2, PLPPR3, PLSCR4, PLXNA3,
PLXND1, PODXL2, POMGNT1, PPDPF, PPP1R3C, PPP2R2C, PPP2R3B, PRKCZ, PRSS23, PSG4, PSG5, PTGER3, PTP4A3, PYGL, QPCTL, QPRT, RAB11A, RAB6B, RALGDS, RANGAP1, RASSF4, RET, RETSAT, RHOB, RNASET2,
RNF39, RP1-152L7.5, RP11-295K3.1, RRAGC, RYR1, SCAMP5, SCN9A, SEC22B, SELENOW, SEMA3C, SERPINI1, SH3BGRL3, SLC17A5, SLC17A7, SLC1A1, SLC1A2, SPATA18, SPTBN1, SSTR1, STAC, STPG1, STXBP2, SULF1, SULT4A1, SUSD2,
SYNGR1, SYNGR2, SYNPO, TANGO2, TBC1D2, TBC1D2B, TBX15, TCTA, TGFBR3L, TK2, TMC4, TNFSF18, TP53I3, TRPV2, TSPO, UACA, UAP1, UCHL1, VSIR, VSTM2L, WIPI2, WNT2B, WWC3, YIF1B, ZNRF1

Down-regulated or lower (250):
A2M, AASS, ABCA8, ABCB5, AC013461.1, ACOT2, ACSL5, ACTA2, ADAM12, ADGRA2, AGO2, ANGPT2, APCDD1, APOE, ARAP3, ARHGAP28, ARHGEF3, ARID5A, ARID5B, ATP2A2, AVIL, BAG2, BCL9, BICC1, BNC2,
BOC, C4A, C7, CACNA1C, CADPS2, CAND1, CCL11, CELF1, CES1, CHI3L1, CHI3L2, CHSY3, CLIC2, CLK2, CNN1, CNN2, COL6A3, COX20, CPE, CREB5, CRY1, CTHRC1, CTSH, CX3CL1, CXCL16,
CYP7B1, DACT3, DAZL, DCLK1, DENND2B, DNAJB5, DOT1L, DTNA, EGFLAM, EMILIN1, ENOX1, ENOX2, EPSTI1, ERAP1, FAM89A, FBL, FER, FILIP1, FMOD, FOXP1, FUS, FXYD1, FZD7, GBP1, GCH1,
GLIPR2, GNAO1, GPM6B, GVINP1, GYPC, HEPH, HIVEP1, HNRNPA1, HNRNPD, HNRNPR, HS2ST1, HSD11B1, HSPA2, IFI16, IL34, IL4R, IMPDH2, INHBE, IPO4, IRAK3, ITGA7, ITGB8, ITPR1, KCND3, KCNK2,
KCNS2, KIF26B, KMT2E, LBR, LGI4, LHFPL2, LMOD1, LPP, LRIG3, LRP4, LSP1, LTBP4, MAML1, MAP3K8, MARCHF3, MCM3, MED13L, MFSD2A, MICAL1, MMP12, MMP2, MMP3, MSC, MYLK, NAB2,
NCOR1, NELFCD, NETO2, NEURL1B, NFIL3, NFKBIZ, NHSL2, NIBAN1, NRP2, NRSN1, NUAK2, NUP160, PALM2AKAP2, PANX1, PCDHB15, PCDHGC3, PDE1C, PDIA4, PDLIM5, PFAS, PHC1, PHTF1, PIM1, PKDCC, PKNOX2,
PLEKHG2, PLN, PLP1, PLPPR4, PODNL1, POGLUT3, PPP1R12A, PPP1R12B, PPT1, PRELP, PRICKLE2, PRKCA, PRKG1, PRRX1, PRUNE2, PTGS1, PTK2B, PTK7, PTMA, PTPRG, PTX3, PXK, RAB23, RAB27A, RABGAP1,
RALGPS2, RASSF5, RDH5, RGMA, RGPD8, RGS3, RGS5, RIF1, RIPOR3, RPIA, RPL22L1, RTN4RL2, RUNX1T1, SALL2, SECISBP2, SF3B3, SFRP2, SH3BP1, SIRPA, SLC25A32, SLC27A2, SLCO3A1, SLIT3, SMAD1, SMC1A,
SNTB2, SNX18, SOBP, SOCS2, SOD3, SPATA13, SPDL1, SPEG, SPHK1, SPON1, SPRED2, SRF, SRPX, SRSF7, SSPN, SSRP1, STAT5B, STXBP4, STXBP5, SV2A, SVEP1, SYTL2, TCIM, TCOF1, TENT5B,
TEP1, THBS2, TMEM176B, TMEM65, TMPO, TNC, TNFAIP8, TRPA1, TSEN15, TTYH3, TUBA1B, TUBA1C, TUBA4A, TUBB4B, TYMP, USP13, VCAM1, VCAN, VTN, WEE1, XPNPEP2, ZC3H12A, ZNF281, ZNF462, ZNF827

Gene set: GSE133674 1
Study: GSE133674
